Organism: Homo sapiens
Source: Harmonizome dataset LINCS L1000 CMAP Signatures of Differentially Expressed Genes for Small Molecules
Set type: small molecule perturbation
Association: gene-small molecule associations by differential expression of gene following small molecule perturbation
Measurement: gene expression by L1000 assay

Increased expression (45):
MEF2C, SAT1, 1060P11.3, KCNMA1, FHL1, LAMC1, AQP1, DEPTOR, MME, NRIP1, CDKN1A, PIK3R1, TMEM47, NRGN, CIAO3, MAGEA3, EGR1, NINJ1, SESN1, HADHA, TSPAN4, GRIA2, ENPP2, AKR1C2, HPGD,
GADD45A, SCGB2A1, TRIM22, GLS, CYP4B1, SCPEP1, PHYH, ELF1, TRIM2, FDXR, CRYAB, EMX2, AKR1C1, SHC1, LDOC1, SLC67A1, ERBB4, AKR1C3, LMO3, ANGPT1

Decreased expression (43):
MKI67 ATAD2 MCM3 CXCL1 ZKSCAN1 CENPU FGFR3 SORD CDH3 ANXA3 SPC25 POLE2 FEN1 LCN2 KCTD12 TACSTD2 ARHGDIB CENPN C7 HAUS3 NIBAN1 F3 MLLT11 SHCBP1 KLHL23
NCAPG EXO1 CDC25A PDLIM5 CEACAM6 ACD GINS2 GAL CDC45 MYBL1 LEF1 CDC6 MAPK13 ACAT2 CTNND1 SKP2 DBF4 PTGER4

Gene list: BRD-K63923597_barasertib_A549_24_h_0.04_um
